Gene set: TOMM5
Species: Homo sapiens
Database: Harmonizome dataset LINCS L1000 CMAP CRISPR Knockout Consensus Signatures
Description: translocase of outer mitochondrial membrane 5 homolog (yeast).  (NCBI Entrez Gene Database, 401505)
Link: https://ncbi.nlm.nih.gov/gene/401505
Set type: gene perturbation
Association: gene-gene associations by differential expression of gene A following perturbation of gene B
Measurement: gene expression by L1000 assay

Increased expression (249):
S100A8 S100A9 TIMM22 CSTA S100A7 SPRR1B KRT6A AQP3 SPRR3 S100A2 PI3 SPRR1A SLPI KRT5 KRT6B KRT13 RHCG PRAME DEFB1 CA12 SERPINB2 PERP SPRR2B IL1RN MAL
KRT14 DNMT3A TMEM45A TRIM29 ADM RPS4Y1 GAPDH IPO13 KRT16 CLDN10 LYPD3 GRB7 DAXX TM4SF1 CLTB PKP1 CALML3 LCN2 SERPINB3 MT1X CHEK2 SPINK5 CLCA2 HTRA1 SCEL
FOXD1 SMAGP KRT17 F2RL1 ANXA1 PCOLCE WASF1 FGFR3 ATP6V1F VSNL1 TFRC TPM4 CRABP2 SYNGR3 CRNN LY6D CIB1 RALB SGK1 STC1 DSP UBE2L6 MAGEA3 PPP1R3C GLOD4
NIBAN1 CNOT4 SLC25A14 FGFBP1 CST6 BTF3P11 YPEL5 CXCL8 MUC5AC LYZ KRT15 UPK1B PRKAR2B KLK10 GPRC5A MREG CAST FLT3 PPL KLK11 EMX2 AHNAK2 MT1G RND3 SERPINB1
S100A14 ATOX1 IVL TACSTD2 TNNT1 PKM EIF1AY TP63 SERPINH1 HSPA2 STEAP1 FABP5 GUCY2C ISG20 CD59 CRCT1 CYB5A ANKRD13C-DT FST CALR FSCN1 CRYBG1 RGS10 SLC2A1 DSG3
CFD COCH CFB MLF1 SHROOM2 JUP CEMIP TMPRSS11D BBOX1 GPNMB CA2 HDDC2 FTH1 ZIC1 HMGA1 NDRG1 YBX1 MEIS1 PSCA TREM1 CAPG MALL ENTPD3 RAP1B STATH
LOX ALDH3B1 ECM1 SERPINB4 CDKN1A FXYD2 IRF6 HOXC10 VAMP8 SNHG32 KLK13 POLDIP2 ALPL C3 RPL14 RWDD2B ANXA2P2 SDC1 CASP2 ADA CIAO3 PRDX6 TNFAIP3 MRPL18 PITX3
RPS5 PLAUR TGFA BCAT1 FBN2 IGSF3 CD74 BIK SLC4A1 MT1HL1 CITED2 SINHCAF JPT1 PITX1 NDUFB5 EPHA1 DSC2 MPHOSPH6 C1QBP MKNK2 CSTB CNN2 MT1H GJA1 RGS4
NOTCH3 PLPPR4 GPR137B MME GSTP1 RPL36 TSPO DHRS9 BANF1 PLK2 FOXC1 BAMBI CEL COQ8A BID GADD45A HIGD2A DNAJB1 TAPBP SRPRB DDX3Y KCNN1 COXFA4L2 CYP27B1 CPA4
SLC31A2 GTF2E1 KRT23 VDAC2 THBS2 CRIPT UBFD1 SSBP3 PPIH PYCARD LAD1 TSPAN1 STC2 BCL11A SPPL2B NT5E RAB25 HSPH1 CSRP2 KYNU VAMP2 EYA2 CD55 BBLN

Decreased expression (250):
CASP10, RHOBTB3, AGR2, XIC, IGF1, EFNB2, TM9SF3, COL14A1, SCG5, LGR5, OLFM4, ID4, PTPRN2, NR2F1, EPB41L3, PDLIM3, MGP, FRZB, PRDX2, ZBTB20, SLIT2, EGR2, SCGB1D2, NDNF, AZGP1,
SFRP4, PBX1, STON1, PTCH1, CPE, KIF14, ADH1B, GIMAP6, JCHAIN, NFASC, JAM3, CDC42EP3, ADGRF5, TSPAN8, TOX3, NEAT1, ABCA8, PTGIS, IL13RA2, MATN2, MYO5C, IFI44L, BTBD3, PON3, GBP1,
RGS5, OGN, IRS2, KIF5B, TBX3, SCGB2A2, LIPG, DYNC1LI2, ANKRD10, SIDT2, GNA11, DYNLL1, HPGD, TMSB15A, ALDH1A2, TFF3, SLC39A6, LAPTM4B, RNASE1, JMJD6, MAGED1, ALDH1A1, ZKSCAN1, RAD23B, PTK2,
AKAP12, SPARCL1, PLN, FBLN5, PTGER4, DAPK1, DDAH1, NID1, CCN2, DACH1, QKI, PER3, ABAT, PLPP1, SLAMF7, CAVIN1, COL4A6, C7, MBL2, FGFR1, CCL4, CPVL, RAP2A, A2M, TNFRSF17,
CDH11, ARL4A, PTP4A3, LUM, RUFY3, EGR3, NAA15, DPY19L1, S100P, GOLGA8H, NCAM1, CCNA2, CLEC2B, CCNB1, EPHB2, GATA6, MYH11, LGR4, NUCKS1, PLXNC1, RXRA, ENC1, HOXB6, SNX1, TCEAL9,
SORD, ELAPOR1, UPF3A, KANK2, ITGAL, GASK1B, ANOS1, DIXDC1, CXCL11, SETD5, TPD52, BST2, FXYD6, USP7, PAGE4, NFIB, NR1D2, CDC20, CREB1, HLA-DPA1, ENPP1, HEPH, PDIA3, PDGFRA, CEP15,
SNX7, PNMA1, ZNF12, COL4A3, NOTCH2NLA, DDHD2, CDK5RAP3, SCRIB, GEM, SYNE1, MPPED2, NFATC3, BMPR1A, PCDH9, PTN, HELLS, FGL2, ANXA6, GOLGA8A, FUT8, CD93, IQGAP2, KCND3, DEGS1, RPS6KA5,
SEMA6A, CXCL10, FOXF1, ZDHHC6, LUC7L3, MYRF, CCND2, GZMA, CHN2, PRC1, CCR2, HMGB2, PDE4D, MYLK, FABP1, UBE2S, PBK, GLIPR1, MTMR11, MERTK, HAUS2, HEY2, MAF, ARGLU1, GPR65,
PCSK5, CCL8, PLPP3, KIF3A, ADD1, RBPMS, ZEB1, HNRNPR, HHEX, CADM1, KCTD14, GAREM1, ADAM22, PCYOX1, TIMP3, NAV2, PLXNA2, SRSF1, RCAN2, PRKCB, TGOLN2, ACSL5, EIF4G1, NDC80, SLCO1B3,
TENT4A, EDNRA, PDK3, JMJD1C, GIMAP4, IPO9, NRCAM, SLC22A3, ZBTB38, PUF60, FBN1, NECTIN3, TCIM, CHD4, SYNJ2, PRUNE2, ENPP2, DHFR, LGALS1, SCD, KIF20A, CDH17, CANT1, PDLIM5, FERMT2
